CPC012 SKB 24H-BRD-K56653679-10.0
Homo sapiens, Enrichr library LINCS L1000 Chem Pert

Set type: genes differentially expressed after treatment with a drug or compound
Resource: https://clue.io/

Up-regulated or higher (108):
AAGAB ACTL7A AFF1 ALG8 ANKRD2 AOX1 APAF1 ARL6IP1 ATAD2 ATP2A3 ATP5MJ C6orf62 CACNA1I CALU CCND2 CD4 CD44 CDC14B CDK16 CEP104 CLCNKB CYP1A2 DICER1 DUSP7 EDA2R
ELK4 ENPP1 FN1 HSP90B1 HSPH1 HUNK HUS1 IGHM IGKC IPO7 IQSEC3 ISL1 ITCH ITGA2B ITGB5 ITGB6 KCNS1 KDM4A KDM5B KERA KRIT1 KRT31 LAMP2 LIMCH1 LONP2
LOXL2 MAB21L1 MARCKS MDN1 MEIS3P1 MELK MRM1 MTCL1 NOX4 NOX5 NPAS2 NPEPL1 NPM1 NPR2 NPR3 NPY6RP NRL NSUN6 OR10H2 PARD3 PBX1 PLSCR2 PLXNA1 PODNL1 POLR2B
PPP1R14B PRDX3 PRKCI PRKG1 PRMT8 PRNP PSG3 PSORS1C2 PTK2B RALA REEP4 RHOV RPA1 RREB1 SDC1 SEC23A SLC29A1 SRC TAF6 TCP10L TCP10L3 TGM2 TM2D3 TMEM106C TMEM97
TNFAIP8 UBAP2L UCP3 WNT7A WSB2 YRDC ZNF10 ZNF586

Down-regulated or lower (116):
- ABCF3 (ATP binding cassette subfamily F member 3)
- ADO (2-aminoethanethiol dioxygenase)
- ALDH7A1 (aldehyde dehydrogenase 7 family member A1)
- ANKRA2 (ankyrin repeat family A member 2)
- AP4E1 (adaptor related protein complex 4 subunit epsilon 1)
- AP5S1 (adaptor related protein complex 5 subunit sigma 1)
- APOE (apolipoprotein E)
- ARL4C (ARF like GTPase 4C)
- ASAP3 (ArfGAP with SH3 domain, ankyrin repeat and PH domain 3)
- ASGR2 (asialoglycoprotein receptor 2)
- ASIC3 (acid sensing ion channel subunit 3)
- ATXN7L1 (ataxin 7 like 1)
- BABAM2 (BRISC and BRCA1 A complex member 2)
- BEX4 (brain expressed X-linked 4)
- C1GALT1 (core 1 synthase, glycoprotein-N-acetylgalactosamine 3-beta-galactosyltransferase 1)
- CA12 (carbonic anhydrase 12)
- CA14 (carbonic anhydrase 14)
- CACNB1 (calcium voltage-gated channel auxiliary subunit beta 1)
- CADM1 (cell adhesion molecule 1)
- CADM4 (cell adhesion molecule 4)
- CALM1 (calmodulin 1)
- CASKIN2 (CASK interacting protein 2)
- CAV1 (caveolin 1)
- CD33 (CD33 molecule)
- CD55 (CD55 molecule (Cromer blood group))
- CD59 (CD59 molecule (CD59 blood group))
- CDH6 (cadherin 6)
- CDHR1 (cadherin related family member 1)
- CDV3 (CDV3 homolog)
- CEP83 (centrosomal protein 83)
- CHRD (chordin)
- CHRNG (cholinergic receptor nicotinic gamma subunit)
- CIB2 (calcium and integrin binding family member 2)
- CLDN18 (claudin 18)
- CLPS (colipase)
- CNOT4 (CCR4-NOT transcription complex subunit 4)
- CNR1 (cannabinoid receptor 1)
- COL4A2 (collagen type IV alpha 2 chain)
- COL8A2 (collagen type VIII alpha 2 chain)
- COLGALT2 (collagen beta(1-O)galactosyltransferase 2)
- CPNE1 (copine 1)
- CPNE6 (copine 6)
- CREB1 (cAMP responsive element binding protein 1)
- CREBBP (CREB binding lysine acetyltransferase)
- CREBL2 (cAMP responsive element binding protein like 2)
- CROCC (ciliary rootlet coiled-coil, rootletin)
- CSHL1 (chorionic somatomammotropin hormone like 1)
- CSNK2A1 (casein kinase 2 alpha 1)
- CSPG4 (chondroitin sulfate proteoglycan 4)
- CUEDC1 (CUE domain containing 1)
- DAPK1 (death associated protein kinase 1)
- DCAF6 (DDB1 and CUL4 associated factor 6)
- DENR (density regulated re-initiation and release factor)
- DMRT1 (doublesex and mab-3 related transcription factor 1)
- DNAH2 (dynein axonemal heavy chain 2)
- DNAJC22 (DnaJ heat shock protein family (Hsp40) member C22)
- DNASE1L3 (deoxyribonuclease 1L3)
- DOCK2 (dedicator of cytokinesis 2)
- DUSP22 (dual specificity phosphatase 22)
- EEF1D (eukaryotic translation elongation factor 1 delta)
- EGFR (epidermal growth factor receptor)
- ERG28 (ergosterol biosynthesis 28 homolog)
- ESYT1 (extended synaptotagmin 1)
- EYA2 (EYA transcriptional coactivator and phosphatase 2)
- FADS2 (fatty acid desaturase 2)
- FAM163A (family with sequence similarity 163 member A)
- FBXO11 (F-box protein 11)
- FGF5 (fibroblast growth factor 5)
- FOXO4 (forkhead box O4)
- FTSJ1 (FtsJ RNA 2'-O-methyltransferase 1)
- GAPDH (glyceraldehyde-3-phosphate dehydrogenase)
- GATD3 (glutamine amidotransferase class 1 domain containing 3)
- GDPD5 (glycerophosphodiester phosphodiesterase domain containing 5)
- GYS1 (glycogen synthase 1)
- HAGH (hydroxyacylglutathione hydrolase)
- HCG4 (HLA complex group 4)
- HEG1 (heart development protein with EGF like domains 1)
- HLA-DQB2 (major histocompatibility complex, class II, DQ beta 2)
- HSD17B11 (hydroxysteroid 17-beta dehydrogenase 11)
- IDH2 (isocitrate dehydrogenase (NADP(+)) 2)
- ILK (integrin linked kinase)
- LAMB4 (laminin subunit beta 4)
- LCOR (ligand dependent nuclear receptor corepressor)
- LINC03124 (long independently transcribed non-coding RNA 3124)
- LPAR2 (lysophosphatidic acid receptor 2)
- METRN (meteorin, glial cell differentiation regulator)
- MUC1 (mucin 1, cell surface associated)
- NOP14-AS1 (NOP14 antisense RNA 1)
- NOSIP (nitric oxide synthase interacting protein)
- NSG1 (neuronal vesicle trafficking associated 1)
- PIK3R4 (phosphoinositide-3-kinase regulatory subunit 4)
- PLEKHM1 (pleckstrin homology and RUN domain containing M1)
- PLK1 (polo like kinase 1)
- PSMD2 (proteasome 26S subunit ubiquitin receptor, non-ATPase 2)
- RAC2 (Rac family small GTPase 2)
- RAP1GAP (RAP1 GTPase activating protein)
- RBM6 (RNA binding motif protein 6)
- RSU1 (Ras suppressor protein 1)
- SCARB1 (scavenger receptor class B member 1)
- SDHAF3 (succinate dehydrogenase complex assembly factor 3)
- SFN (stratifin)
- SLC26A1 (solute carrier family 26 member 1)
- SLC35F2 (solute carrier family 35 member F2)
- SLC35F6 (solute carrier family 35 member F6)
- SLC5A6 (solute carrier family 5 member 6)
- SORBS3 (sorbin and SH3 domain containing 3)
- STX1A (syntaxin 1A)
- SYNGR3 (synaptogyrin 3)
- TBP (TATA-box binding protein)
- TEFM (transcription elongation factor, mitochondrial)
- TLR4 (toll like receptor 4)
- TMT1A (thiol methyltransferase 1A)
- TPD52L2 (TPD52 like 2)
- UBE2J1 (ubiquitin conjugating enzyme E2 J1)
- ZMIZ1 (zinc finger MIZ-type containing 1)
- ZNF821 (zinc finger protein 821)
